# Hydroxyfasudil_NCI-H2347

Organism: Homo sapiens
Source: Harmonizome dataset Tahoe Therapeutics Tahoe 100M Perturbation Atlas
Set type: drug perturbation
Association: gene-drug perturbation associations by differential expression of gene following drug perturbation
Measurement: gene expression by RNA-seq

Hydroxyfasudil perturbation in NCI-H2347 cell line (Tahoe Therapeutics)

Increased expression (100):
- HSP90AA1 (heat shock protein 90 alpha family class A member 1)
- HSP90B1 (heat shock protein 90 beta family member 1)
- GAPDH (glyceraldehyde-3-phosphate dehydrogenase)
- HSP90AB1 (heat shock protein 90 alpha family class B member 1)
- FTL (ferritin light chain)
- ERO1A (endoplasmic reticulum oxidoreductase 1 alpha)
- ITGA2 (integrin subunit alpha 2)
- HSPA5 (heat shock protein family A (Hsp70) member 5)
- ENO1 (enolase 1)
- LAMB3 (laminin subunit beta 3)
- BZW1 (basic leucine zipper and W2 domains 1)
- TXNRD1 (thioredoxin reductase 1)
- POTEF (POTE ankyrin domain family member F)
- NAMPT (nicotinamide phosphoribosyltransferase)
- UBC (ubiquitin C)
- NPM1 (nucleophosmin 1)
- PABPC1 (poly(A) binding protein cytoplasmic 1)
- ALCAM (activated leukocyte cell adhesion molecule)
- G0S2 (G0/G1 switch 2)
- EIF1 (eukaryotic translation initiation factor 1)
- SQSTM1 (sequestosome 1)
- RPS3 (ribosomal protein S3)
- LAMC2 (laminin subunit gamma 2)
- APLP2 (amyloid beta precursor like protein 2)
- ELL2 (elongation factor for RNA polymerase II 2)
- CTNNB1 (catenin beta 1)
- RACK1 (receptor for activated C kinase 1)
- ASPH (aspartate beta-hydroxylase)
- RPS12 (ribosomal protein S12)
- PLOD2 (procollagen-lysine,2-oxoglutarate 5-dioxygenase 2)
- MYL6 (myosin light chain 6)
- SGMS2 (sphingomyelin synthase 2)
- IGFBP3 (insulin like growth factor binding protein 3)
- HSPD1 (heat shock protein family D (Hsp60) member 1)
- ELF3 (E74 like ETS transcription factor 3)
- RAB11FIP1 (RAB11 family interacting protein 1)
- ANXA2 (annexin A2)
- LDHA (lactate dehydrogenase A)
- WSB1 (WD repeat and SOCS box containing 1)
- ERRFI1 (ERBB receptor feedback inhibitor 1)
- LMO7 (LIM domain 7)
- HSPA8 (heat shock protein family A (Hsp70) member 8)
- RPS6 (ribosomal protein S6)
- RPL12 (ribosomal protein L12)
- GPRC5A (G protein-coupled receptor class C group 5 member A)
- EEF2 (eukaryotic translation elongation factor 2)
- DSPP (dentin sialophosphoprotein)
- NFKB1 (nuclear factor kappa B subunit 1)
- RPL7A (ribosomal protein L7a)
- EZR (ezrin)
- SGPP2 (sphingosine-1-phosphate phosphatase 2)
- PGK1 (phosphoglycerate kinase 1)
- TRIO (trio Rho guanine nucleotide exchange factor)
- ANXA1 (annexin A1)
- NEDD4L (NEDD4 like E3 ubiquitin protein ligase)
- KLF6 (KLF transcription factor 6)
- HIVEP2 (HIVEP zinc finger 2)
- ATP2B4 (ATPase plasma membrane Ca2+ transporting 4)
- KIAA1217 (KIAA1217)
- MAST4 (microtubule associated serine/threonine kinase family member 4)
- RNF19A (ring finger protein 19A, RBR E3 ubiquitin protein ligase)
- FTH1 (ferritin heavy chain 1)
- DSG2 (desmoglein 2)
- CXCL8 (C-X-C motif chemokine ligand 8)
- BNIP3L (BCL2 interacting protein 3 like)
- ANO6 (anoctamin 6)
- SERPINB1 (serpin family B member 1)
- EGR1 (early growth response 1)
- GOLGB1 (golgin B1)
- ARRDC3 (arrestin domain containing 3)
- CANX (calnexin)
- CTSB (cathepsin B)
- ZFP36L1 (ZFP36 like 1 zinc finger CCCH-type)
- RPL11 (ribosomal protein L11)
- UPP1 (uridine phosphorylase 1)
- RPS8 (ribosomal protein S8)
- TNFAIP3 (TNF alpha induced protein 3)
- EGFR (epidermal growth factor receptor)
- HNRNPA1 (heterogeneous nuclear ribonucleoprotein A1)
- NFKBIA (NFKB inhibitor alpha)
- DCBLD2 (discoidin, CUB and LCCL domain containing 2)
- SLC38A1 (solute carrier family 38 member 1)
- TCIM (transcriptional and immune response regulator)
- ABL2 (ABL proto-oncogene 2, non-receptor tyrosine kinase)
- CLDN1 (claudin 1)
- ACTG1 (actin gamma 1)
- BHLHE40 (basic helix-loop-helix family member e40)
- FAM107B (family with sequence similarity 107 member B)
- VGLL3 (vestigial like family member 3)
- FAM13A (family with sequence similarity 13 member A)
- GBE1 (1,4-alpha-glucan branching enzyme 1)
- PHLDB2 (pleckstrin homology like domain family B member 2)
- NDRG1 (N-myc downstream regulated 1)
- ATP1B1 (ATPase Na+/K+ transporting subunit beta 1)
- SLC6A14 (solute carrier family 6 member 14)
- TMF1 (TATA element modulatory factor 1)
- VEGFA (vascular endothelial growth factor A)
- SDC4 (syndecan 4)
- SLC2A3 (solute carrier family 2 member 3)
- SLC7A11 (solute carrier family 7 member 11)

Decreased expression (100):
- TMSB10 (thymosin beta 10)
- LPP (LIM domain containing preferred translocation partner in lipoma)
- STRN3 (striatin 3)
- TMEM165 (transmembrane protein 165)
- CCND1 (cyclin D1)
- SMURF2 (SMAD specific E3 ubiquitin protein ligase 2)
- VCL (vinculin)
- KMT2C (lysine methyltransferase 2C)
- ZBTB20 (zinc finger and BTB domain containing 20)
- RRBP1 (ribosome binding protein 1)
- FAM3C (FAM3 metabolism regulating signaling molecule C)
- MAML2 (mastermind like transcriptional coactivator 2)
- PTK2 (protein tyrosine kinase 2)
- PLEKHA5 (pleckstrin homology domain containing A5)
- KMT2E (lysine methyltransferase 2E (inactive))
- TSC22D2 (TSC22 domain family member 2)
- KDM5B (lysine demethylase 5B)
- ARID4B (AT-rich interaction domain 4B)
- ZNF207 (zinc finger protein 207)
- CD2AP (CD2 associated protein)
- ANTXR2 (ANTXR cell adhesion molecule 2)
- FBXO34 (F-box protein 34)
- AP3B1 (adaptor related protein complex 3 subunit beta 1)
- UBE2H (ubiquitin conjugating enzyme E2 H)
- FUT8 (fucosyltransferase 8)
- AOPEP (aminopeptidase O (putative))
- GNAS (GNAS complex locus)
- CYRIB (CYFIP related Rac1 interactor B)
- IFI16 (interferon gamma inducible protein 16)
- PARD3 (par-3 family cell polarity regulator)
- ESYT2 (extended synaptotagmin 2)
- KRT8 (keratin 8)
- ZC3HAV1 (zinc finger CCCH-type containing, antiviral 1)
- TMOD3 (tropomodulin 3)
- MX2 (MX dynamin like GTPase 2)
- SEC24D (SEC24 homolog D, COPII component)
- RNF213 (ring finger protein 213)
- PICALM (phosphatidylinositol binding clathrin assembly protein)
- SLC5A3 (solute carrier family 5 member 3)
- PLSCR1 (phospholipid scramblase 1)
- DLG1 (discs large MAGUK scaffold protein 1)
- PPP2R5E (protein phosphatase 2 regulatory subunit B'epsilon)
- UBE2D3 (ubiquitin conjugating enzyme E2 D3)
- SREK1 (splicing regulatory glutamic acid and lysine rich protein 1)
- ZNF148 (zinc finger protein 148)
- RBM47 (RNA binding motif protein 47)
- CNOT2 (CCR4-NOT transcription complex subunit 2)
- P4HA1 (prolyl 4-hydroxylase subunit alpha 1)
- ERBIN (erbb2 interacting protein)
- FNDC3B (fibronectin type III domain containing 3B)
- OAS3 (2'-5'-oligoadenylate synthetase 3)
- RAB2A (RAB2A, member RAS oncogene family)
- COPA (coat protein complex I subunit alpha)
- RPL35A (ribosomal protein L35a)
- SRPK2 (SRSF protein kinase 2)
- SMCHD1 (structural maintenance of chromosomes flexible hinge domain containing 1)
- GOLPH3 (golgi phosphoprotein 3)
- MCU (mitochondrial calcium uniporter)
- KCNQ5 (potassium voltage-gated channel subfamily Q member 5)
- BAIAP2L1 (BAR/IMD domain containing adaptor protein 2 like 1)
- ZFAND3 (zinc finger AN1-type containing 3)
- MGLL (monoglyceride lipase)
- ATXN1 (ataxin 1)
- TMCC1 (transmembrane and coiled-coil domain family 1)
- CDK13 (cyclin dependent kinase 13)
- ARB2A (ARB2 cotranscriptional regulator A)
- ABCA1 (ATP binding cassette subfamily A member 1)
- BBX (BBX high mobility group box domain containing)
- SLMAP (sarcolemma associated protein)
- CERT1 (ceramide transporter 1)
- TBL1XR1 (TBL1X/Y related 1)
- WDR20 (WD repeat domain 20)
- CD109 (CD109 molecule)
- F3 (coagulation factor III, tissue factor)
- TIMP2 (TIMP metallopeptidase inhibitor 2)
- WASF2 (WASP family member 2)
- KDM4B (lysine demethylase 4B)
- NSMCE2 (NSE2 SUMO ligase component of SMC5/6 complex)
- TEAD1 (TEA domain transcription factor 1)
- AGAP1 (ArfGAP with GTPase domain, ankyrin repeat and PH domain 1)
- PUM2 (pumilio RNA binding family member 2)
- PARP14 (poly(ADP-ribose) polymerase family member 14)
- ACTN4 (actinin alpha 4)
- CBFA2T2 (CBFA2/RUNX1 partner transcriptional co-repressor 2)
- ZFC3H1 (zinc finger C3H1-type containing)
- ELF2 (E74 like ETS transcription factor 2)
- UBAP1 (ubiquitin associated protein 1)
- DIP2B (DIP2 acetate--CoA ligase B (putative))
- HLA-B (major histocompatibility complex, class I, B)
- LRCH3 (leucine rich repeats and calponin homology domain containing 3)
- POU2F1 (POU class 2 homeobox 1)
- MARCHF6 (membrane associated ring-CH-type finger 6)
- DSCAM (DS cell adhesion molecule)
- HECTD1 (HECT domain E3 ubiquitin protein ligase 1)
- SP3 (Sp3 transcription factor)
- CUX1 (cut like homeobox 1)
- HMGA2 (high mobility group AT-hook 2)
- LY6E (lymphocyte antigen 6 family member E)
- LMNA (lamin A/C)
- CTNND1 (catenin delta 1)
